Gene list: BRD-K32401097
Species: Homo sapiens
Database: Harmonizome dataset LINCS L1000 CMAP Chemical Perturbation Consensus Signatures
Set type: small molecule perturbation
Association: gene-small molecule associations by differential expression of gene following small molecule perturbation
Measurement: gene expression by L1000 assay

Increased expression (53):
DOCK3 APOBEC1 DERA MAPKAPK2 DRAP1 MKRN3 RIT2 ADAM23 DLG1 RAB8A MEP1A CDX2 SOSTDC1 KCND2 AXIN1 SLC26A3 DPEP1 PDZK1IP1 TSPAN12 GRIA2 PGAP6 NSG2 DMRT1 SPCS1 FAM32A
PIWIL1 NHEJ1 CD83 SEMA6D POU4F1 TBL2 DDO LRRC19 DDX25 SRPK2 KRT20 FRZB TBP ATP10B PPP1R14D FGFR2 ZDHHC6 CHMP2A PPP3R1 NCAPH PSG4 CYP3A5 YBX2 PGCKA1 SLC26A2
RNF128 ADM ACVR1

Decreased expression (55):
- RUVBL1 (RuvB like AAA ATPase 1)
- TGFB3 (transforming growth factor beta 3)
- IKZF1 (IKAROS family zinc finger 1)
- SPDEF (SAM pointed domain containing ETS transcription factor)
- FRS2 (fibroblast growth factor receptor substrate 2)
- POPDC2 (popeye domain cAMP effector 2)
- RHOBTB1 (Rho related BTB domain containing 1)
- CD84 (CD84 molecule)
- NR2F1 (nuclear receptor subfamily 2 group F member 1)
- PDGFRB (platelet derived growth factor receptor beta)
- SLC16A7 (solute carrier family 16 member 7)
- ECM2 (extracellular matrix protein 2)
- MUL1 (mitochondrial E3 ubiquitin protein ligase 1)
- PAICS (phosphoribosylaminoimidazole carboxylase and phosphoribosylaminoimidazolesuccinocarboxamide synthase)
- AIRE (autoimmune regulator)
- ABCC9 (ATP binding cassette subfamily C member 9)
- ACSS3 (acyl-CoA synthetase short chain family member 3)
- APOL5 (apolipoprotein L5)
- ZW10 (zw10 kinetochore protein)
- LRP2BP (LRP2 binding protein)
- DCBLD2 (discoidin, CUB and LCCL domain containing 2)
- THRB (thyroid hormone receptor beta)
- ITGB1BP2 (integrin subunit beta 1 binding protein 2)
- HMBOX1 (homeobox containing 1)
- ENO1 (enolase 1)
- XYLB (xylulokinase)
- MUC5AC (mucin 5AC, oligomeric mucus/gel-forming)
- RBM19 (RNA binding motif protein 19)
- PSMB5 (proteasome 20S subunit beta 5)
- HS3ST2 (heparan sulfate-glucosamine 3-sulfotransferase 2)
- ASPN (asporin)
- AKAP13 (A-kinase anchoring protein 13)
- ANGPTL2 (angiopoietin like 2)
- CHRM2 (cholinergic receptor muscarinic 2)
- DZIP3 (DAZ interacting zinc finger protein 3)
- TPT1 (tumor protein, translationally-controlled 1)
- DLAT (dihydrolipoamide S-acetyltransferase)
- ARIH2 (ariadne RBR E3 ubiquitin protein ligase 2)
- EWSR1 (EWS RNA binding protein 1)
- ZNF749 (zinc finger protein 749)
- KITLG (KIT ligand)
- COPS7A (COP9 signalosome subunit 7A)
- CLDN14 (claudin 14)
- ALDH4A1 (aldehyde dehydrogenase 4 family member A1)
- MCM4 (minichromosome maintenance complex component 4)
- GGTLC2 (gamma-glutamyltransferase light chain 2)
- SERPINB6 (serpin family B member 6)
- PXMP2 (peroxisomal membrane protein 2)
- RPS5 (ribosomal protein S5)
- GMEB1 (glucocorticoid modulatory element binding protein 1)
- CDK3 (cyclin dependent kinase 3)
- TJP2 (tight junction protein 2)
- WDR77 (WD repeat domain 77)
- RING1 (ring finger protein 1)
- HP1BP3 (heterochromatin protein 1 binding protein 3)
